Organism: Homo sapiens
Source: Harmonizome dataset CMAP Signatures of Differentially Expressed Genes for Small Molecules
Set type: small molecule perturbation
Association: gene-small molecule associations by differential expression of gene following small molecule perturbation
Measurement: gene expression by microarray

Increased expression (100):
ABLIM3 ACAN ADAMTS5 AFF2 AGER ARHGAP44 BPI CCDC81 CD8B CDC25C CDH6 CEND1 CEP250 CFAP69 CGA CLGN CLSTN2 COQ8B CXCL3 DCHS2 DCN DGKQ DHX34 DIAPH2-AS1 DNAAF1
ELL2 EML2 EXOG FABP3 FBN1 FDPS FPR1 GNAL GPC1 GRIA3 H2AC16 HFE HLA-DRA HRH4 IFIT2 IFIT3 IL36G KALRN KAZALD1 KCNAB1 KIAA0513 KIF3A LILRB2 LILRB3 LIMK1
LIMS2 LPAR1 LPP MANSC1 MBD2 MIA2 MT4 MTRF1L NCS1 NFATC1 NIPAL2 NR6A1 NRG1 PAX2 PDGFRB PDLIM4 PECR PHLDB1 PLEKHS1 PLPP3 PPARA PRB1 PRX PTCRA RAPGEF1
RBP4 RERE RHOD RXRB SEMA4G SERPINB3 SH3TC1 SKP2 SNX29P2 ST7L TBL1Y TFF2 TM4SF1 TMEM51 TNC TNK1 TNK2 TNNI1 UPF3A USP22 VAV2 VPREB1 VPS41 YWHAH-AS1 ZNF552

Decreased expression (97):
ABCA11P, ACADS, ACO1, ADAM23, ALKBH4, ANP32A-IT1, ARSB, ASPN, ATAD5, BAG4, BNIP3, BPNT2, CBX7, CCL20, CCRL2, CD69, CHPF, CPNE1, CPPED1, CTNNBIP1, CWF19L1, CX3CR1, DEPTOR, DKK2, DUSP8,
ENAH, ENO2, FAM120C, FBXW7, FGF23, FPGS, GAA, GNB1L, GNL3LP1, GPR18, GSTCD, H2BC10, HAMP, HAUS6, HINFP, HP, ICAM4, JUP, KANSL1L, LAMP5, LINC00115, LPAR4, MACF1, MAP4K3, MGAT4A,
MINDY3, MTSS2, MYO5C, MYOC, NBEAL2, NDE1, NEAT1, NHEJ1, OPRPN, PDE6C, PGGT1B, PIGH, PLOD2, PLS1, POLM, RAB13, RAPGEFL1, RFNG, RIN1, RIN2, RNF122, RNF144A, RNF25, SLC36A1, SLC6A8,
SLITRK5, SMG1, SOHLH2, SPINK2, STAT5A, SYNJ2BP, TAB1, TAS2R10, TET3, TEX264, TMEM212, TMEM230, TMEM45A, TMOD3, TXLNG, UPB1, XAB2, ZCWPW1, ZMAT5, ZNF354A, ZNF480, ZNF747

Gene set: hexestrol-2515
